Organism: Homo sapiens
Source: Harmonizome dataset LINCS L1000 CMAP Signatures of Differentially Expressed Genes for Small Molecules
Set type: small molecule perturbation
Association: gene-small molecule associations by differential expression of gene following small molecule perturbation
Measurement: gene expression by L1000 assay

Increased expression (70):
TF, PDLIM3, CD9, MMP9, KCNS3, SORBS2, EMP1, PERP, NIBAN1, NTRK2, ERBB3, FRY, LAMP3, C6orf62, HOMER3, PTPRO, ALB, PELI1, FHL1, TNFSF10, UGP2, XIST, TMEM45A, MXI1, GLUL,
LEPROT, ATF3, POSTN, GCLM, CD59, DLK1, SCGB2A2, UGDH, DKK3, SH3BGRL, MGP, GREM1, FST, BCHE, EMP2, 1060P11.3, SERPINA1, ITFG1, NQO1, CAV2, LSR, HMOX1, ASPN, VWA5A, AKR1C2,
CHST1, P2RX5, H1-2, HSD17B6, MMP12, CRIP2, RBMS1, FNDC3B, INHBA, MEF2C, DHRS2, ANXA1, CADM1, TBC1D31, CXADR, SDC2, FABP4, DIO1, IL7R, ALDH5A1

Decreased expression (80):
AHCY, AKR7A2, ALDH1A1, ARPC4, ATP5IF1, BASP1, BEX3, CA12, CAPNS1, CD320, CDC42, CDK4, CHERP, CIRBP, CLTC, COPB1, COX8A, DDX3Y, EEF1A2, EIF1AY, EIF5A, ETFB, FIS1, FSTL1, GATA2,
GNAS, GOLM1, IGFBP3, KRT81, LSM7, MAF, MAGED1, MATN2, MEOX2, MIF, MRPL12, MSMB, MZT2B, NDUFA13, NDUFA3, NELL2, NOP53, P4HTM, PHGDH, PI3, PLCB3, POLR2I, POLR2L, PPIE, PRMT1,
PTGDS, RAB4A, RABAC1, RDH11, RPL15, RPL36, RPS11, RPS4Y1, SGPL1, SNRPB, SOX9, SPINT2, SRGN, SRPX, STK39, SULT1C2, SYT1, TBCB, TBL1X, TRIM28, TST, TUBA1A, TXLNA, TXNL4A, TYMS,
UBE2C, UBE2M, UBE2S, YY1, ZNF217

Set: BRD-A72180425_2-[(chloroacetyl)(4-methoxyphenyl)amino]-N-(2-phenylethyl)-2-thien-2-ylacetamide_VCAP_24.0_h_10.0_um
